LJP005 MDAMB231 3H-SB590885-10
Homo sapiens, Enrichr library LINCS L1000 Chem Pert

Set type: genes differentially expressed after treatment with a drug or compound
Resource: https://clue.io/

Up-regulated or higher (37):
A2M ABCG2 ASMTL ASRGL1 ATF3 CDKN1A CDKN1B COL3A1 CTH DAPK1 DDIT4 EPAS1 GAS1 GPNMB H1-2 HLA-E IFITM1 INSIG1 JUND KCNK1 KDM3A LITAF NEFH NFKBIA NLRP2
PAPSS2 PRSS21 PTGS1 RGS1 RPL37A SH3BP5 SNAP25 TFRC TM4SF4 TMEM231 TUBA1A ZFP36

Down-regulated or lower (128):
ADIRF ADRB2 AGTR1 ALCAM ALDH1A3 AREG ARHGEF2 ARL4A AZGP1 B4GALT5 BCL11A BIRC3 BMP4 CAPN1 CCL5 CCN1 CCN2 CCND1 CD24 CDC42EP3 CDK14 CEACAM6 CHST15 CST1 CST7
CXCL1 CXCR4 DDAH1 DKK1 DUSP4 DUSP5 DUSP6 EGR3 ELK3 EMP1 EPCAM EPHA2 ERAP2 EREG ETS2 ETV1 F3 FAS FHL1 FOSL1 FUT4 FXYD3 FZD7 GBP2 GCH1
GLIPR1 GNAI1 GNG11 GPC3 GUCY1A1 GZMA GZMK HAS2 HBEGF HES1 HMGA2 HMGCS2 HOXA10 IER3 IGF2BP3 IKZF1 IRAG2 ISG20 KCNN4 KCNS3 KRT19 LEF1 LHFPL6 LIF LIMCH1
LTF MAP4K4 MAP7 MLPH MS4A1 MYC MYOF NAP1L1 NAV3 NEBL NFE2L3 NKX3-1 NT5E P3H2 PARP8 PHLDA1 PHLDA2 PIP PLAAT4 PLAT PMAIP1 PRKCH PTGER4 PTX3 RNASE2
RRS1 RUNX1 SATB2 SERPINA1 SERPINE2 SERTAD2 SFRP1 SLC25A37 SMURF2 SOX11 SOX9 SPRY2 SPRY4 SRSF6 STC1 STEAP1 STX1A TARP TFF1 TFF3 THBS1 TLR4 TM4SF1 TNC TRIB2
VCAN WEE1 ZEB2
